Organism: Homo sapiens
Source: Harmonizome dataset Tahoe Therapeutics Tahoe 100M Perturbation Atlas
Set type: drug perturbation
Association: gene-drug perturbation associations by differential expression of gene following drug perturbation
Measurement: gene expression by RNA-seq

Increased expression (100):
RPL3, HNRNPA2B1, HNRNPA1, PCBP2, HSP90AB1, ERRFI1, AREG, PDE4D, DCBLD2, NPM1, PDGFC, TENM3, RPS19, EEF2, ALDH1A1, HNRNPH1, TXNRD1, CRISPLD1, ITGB1, RRM2, NDUFV2, PDE4B, LDHA, WWOX, RPL37,
RPS4X, RTN4, HSPA8, CPOX, RPL9, IPO7, ANKRD36, TPM3, RPS12, RPL27, NEK7, MYL12A, DDX5, RPS6, EGLN1, YEATS2, GJA1, EEF1A1, RPL4, EIF4A2, YAP1, EPHA6, PNN, EIF4B, FTH1,
MSH6, MYL12B, FEZ2, MYH9, KPNA4, APP, SS18, ATP11A, HNRNPU, RPS27, FLNA, POLR2A, EIF1, MYO10, RPSA, MATR3, MCL1, MAP3K14, PDK4, SREK1, RPL23, HNRNPH3, PSMD11, SLC2A3, RPL11,
YBX1, YWHAG, HNRNPA3, RPLP2, NCOR2, ZBTB20, THOC1, PLEC, SRRM2, HSPA9, CCNL1, RPLP0, RPL7, CEP95, CNRIP1, AFG3L2, INCENP, YWHAQ, EIF4H, SPTBN1, MED13L, ATP5F1B, GASK1B, EEF1G, MIER1

Decreased expression (100):
SEMA3A, GAPDH, SCD, DST, RAB7A, EHBP1, PTMA, NLGN1, HMGA2, ASH1L, SMURF2, ZNF804A, RASAL2, SLC7A11, USP34, S100A6, CSNK1A1, ADIPOR2, HSPB1, ACTG1, SRGAP1, ANXA1, DPYD, REV3L, NF1,
EGR1, JMJD1C, HERC4, IGF2BP3, SSH2, MGAT4C, LRPPRC, ARL6IP1, CARD16, AKAP12, LARS1, NIPBL, ANKHD1, MBNL1, ROCK2, LOC102724023, ZNF638, HMGA1, HSPA5, NAP1L1, DHX36, CENPF, RAB1A, PTGES3, INTS6,
TMEM131, TNRC6B, CLDN1, SNCA, AFF4, HSPD1, CALM2, PACS1, P4HA1, BIRC6, ARIH1, SPAG9, SERPINB2, EIF4G3, CCT4, CAMK2D, PCDH7, IFIH1, STRN3, TFPI, ZSWIM6, MAP4, CUX1, GSK3B, DDIT3,
SPATS2, RAB10, TPI1, TSC22D2, EIF2AK1, PA2G4, SLC38A1, GPHN, JUN, ELP4, FBXO11, PEG10, VDAC1, GOLGA4, KDM2A, TAOK1, RHOA, AP3S1, ARB2A, NUFIP2, TAF1D, NAV3, RSL1D1, ASXL2, PFN1

Set: Arbutin_A-427
Arbutin perturbation in A-427 cell line (Tahoe Therapeutics)
